# CRCGN015_MCF10A_48H:N03

Organism: Homo sapiens
Source: Harmonizome dataset Carcinogenome Chemical Perturbation Carcinogenicity Signatures
Set type: small molecule perturbation
Association: gene-small molecule perturbation associations by differential expression of gene following small molecule perturbation
Measurement: gene expression by L1000 assay

propyleneimine 11.64 um perturbation at 48 h in MCF10A (Carcinogenome)

Increased expression (22):
- STK10 (serine/threonine kinase 10)
- ABHD4 (abhydrolase domain containing 4, N-acyl phospholipase B)
- SMIM40 (small integral membrane protein 40)
- USP7 (ubiquitin specific peptidase 7)
- SIRT3 (sirtuin 3)
- ADAT1 (adenosine deaminase tRNA specific 1)
- RFX5 (regulatory factor X5)
- ZNF354A (zinc finger protein 354A)
- TMEM186 (transmembrane protein 186)
- BFAR (bifunctional apoptosis regulator)
- THUMPD1 (THUMP domain 1 NAT10 acetyltransferase adaptor)
- CADPS2 (calcium dependent secretion activator 2)
- ZNF165 (zinc finger protein 165)
- POGLUT1 (protein O-glucosyltransferase 1)
- AMZ2 (archaelysin family metallopeptidase 2)
- ADO (2-aminoethanethiol dioxygenase)
- GNA12 (G protein subunit alpha 12)
- REPS1 (RALBP1 associated Eps domain containing 1)
- BOLA1 (bolA family member 1)
- GATB (glutamyl-tRNA amidotransferase subunit B)
- AIDA (axin interactor, dorsalization associated)
- CHN1 (chimerin 1)

Decreased expression (7):
- DERA (deoxyribose-phosphate aldolase)
- S100A8 (S100 calcium binding protein A8)
- PLK2 (polo like kinase 2)
- MT2A (metallothionein 2A)
- CRLF1 (cytokine receptor like factor 1)
- TM9SF3 (transmembrane 9 superfamily member 3)
- TNFSF10 (TNF superfamily member 10)
